Organism: Homo sapiens
Source: Enrichr library L1000 Kinase and GPCR Perturbations
Set type: genes differentially expressed after knockdown, knockout, mutation or overexpression of the named gene
Resource: https://clue.io/

Up-regulated or higher (300):
MAPK4, DLGAP5, TACC1, S1PR1, LINC00115, ETNPPL, OR7A17, PYCR1, SLC25A30, KCNJ13, CSPP1, DCAF17, PPBPP2, ANGPT4, EXOC6B, RIPPLY3, SCN8A, FBXO4, BET1L, PRO2012, OR2B6, AP4E1, KMT2A, ALPL, ADGB,
KNL1, LOC400084, ICAM3, HTR2C, LOC257152, RPS19, YIF1A, H4C6, KCNK13, FAM120C, CHKA, FOXD1, HSF2, CEP63, BICDL1, ATP2B3, PIWIL1, IGHV5-78, PATJ, ISYNA1, DRAM1, SPACA1, MROH9, OR11A1, ZNF551,
KDSR, ARPC5L, RASSF8, ATG3, CNOT9, BAZ1A, F2RL3, N4BP2L2-IT2, DEPTOR, GLCE, ZNF214, CNTRL, DLST, LRAT, CATSPERB, SHMT1, SSX7, ZNF136, KIF18B, CCDC92, NOTCH4, HS2ST1, FAM186A, RAPSN, PCDHGA8,
H4C1, KIF24, NPY5R, NOX3, HNF4G, ATP2A3, SPTLC2, FPGS, TLR8, JAK3, LAMA2, USP29, PDGFB, ZNF442, SLC25A42, SORL1, ARHGAP11A, ARL5A, SBNO1, NIN, DNAI7, MCM3AP-AS1, PAXBP1, EFR3A, IRF8,
ABL2, EIF4A1, EDRF1, CAVIN2, DET1, SNX19, ZNF280D, AP1G1, SCRG1, VASP, CFAP44, INSIG1, CALM2, IL4, LSM7, KRTAP4-7, HMCES, GPR6, KLF12, CPLANE1, G3BP1, CT62, SRM, CDC25B, ETV6,
ERAP1, PLCL1, MRPS12, UNC119B, AKAP13, DLEU2, MYRF, RARS2, AKIRIN2-AS1, CCDC181, CYP19A1, ARFGAP2, IL12RB1, HRC, PIK3CG, NUP153, ARK2N, IL2, DOCK5, SEPHS1, PCDHB17P, RBL1, FAM86C1P, PILRB, PCDHA2,
PLK2, ZNF234, FAM107A, FAM13C, MAGEB1, SPAG11A, HIF1A, ARCN1, KDM4D, FCGR1A, CFAP43, PDC, HLA-DRB4, DHRS3, PHC3, DONSON, RPL13A, CNR1, RGS12, PISD, HOXD3, TRIM33, NME5, IL17A, PPEF2,
MLYCD, CXCR5, DNAJB14, SLC27A3, NUCLEOLIN, DGKE, TUBGCP3, RPS6, PYGO1, CACNA2D1, PPIA, CSNK1G2, SEC14L3, SIM1, MAGEB3, H3-4, IKZF1, TRIP12, ACTR3B, RPL18, MAP3K14, MPC2, POU3F4, DSC3, TPH1,
CDH5, QPCTL, NF1, RPS3, TMOD2, HCG4, H2BC11, ZNF180, PURG, GRIN2D, RIF1, PF4V1, MOS, PARP11, MMRN2, TSPAN4, HTR7, TCAF1, EFHC2, ANAPC13, LPAR4, WDR41, ZNF480, PTBP1, SEMA3D,
MCM5, SBSPON, PSCA, SC5D, RAD51D, FUBP1, LARP4B, CDH4, CHORDC1, SLC43A1, CMA1, RAP2B, SUV39H2, ZCCHC4, KBTBD11, PKD2L2, CCNF, HNF1A, DIAPH3, GRM8, ZNF492, CALR, CDC27, B4GALT6, NFYA,
ACSM1, TMA16, ALDH3B2, CHRNB3, CNTN5, PDCD6IP, TGIF2, OR7E24, ZP2, NPHP1, CBLIF, PHF14, GNGT1, SPATA31C2, ODR4, RS1, C1GALT1, SMIM2, VHL, OAZ1, PTGDR, CTAGE1, INVS, DKFZP434C153, MAML3,
CHUK, NDUFAF5, OR7A10, ZNF268, DMD, GRIA1, CD93, XYLB, SLITRK3, HOXD13, MRPL20, PIK3R4, TXNRD3, CAVIN1, PHF20L1, SPATA6, KCNIP1, ACTB, PRKAA1, VGLL3, NFKB2, TUBG1, AIPL1, EDC4, ARHGAP10

Down-regulated or lower (300):
CYP4F12, SSX5, FABP2, UBXN1, MXI1, SP1, FOXC2, PTCH2, SARS1, ASIC1, ZSWIM1, HAND2, SIX5, SAG, HTR1A, CCS, DOK2, ARFGAP1, ZNF276, NECTIN1, KCNQ1DN, DDX47, FEV, OAS3, CDK5,
CACNG2, LGALS13, EDA, ZMYM3, DENND1B, RERE, CACNG1, MYCBP, PDE6G, WDR26, SLC6A11, MOCS1, ROBO4, BTNL3, LOC440792, SGK2, AGFG2, PLEKHA6, PRKCG, PAX8, MAP3K10, TRIM62, HCFC1, AVP, ZNF335,
ASB6, AMIGO2, BCL2, CD63, SLC38A1, CAAP1, DNASE1L2, CACNA1I, GABRQ, ZNF771, GP1BB, PRRG4, MARK2, VPS53, TUSC2, CEND1, PRLH, PDLIM7, CACNA1F, AMPD3, VIM, MMP25, WDR55, ZBTB7B, FARSA,
DRD2, NENF, CEBPB, POU6F1, DSCAM, P2RX6, ZNF7, NCR3, MAPK8, ATP6V1F, ZNF787, SLC1A6, CORO2A, NEUROD2, TSR1, SLC16A2, LONRF3, AK2, CDKN2A-AS1, SLC19A4P, ASIC4, HP1BP3, PTPRS, CRABP1, JPH3,
RGR, FGF23, PYY2, YWHAH-AS1, CCDC70, ABCB9, SNTB2, CCKAR, FGF16, CORO7, DOHH, HAL, TCF3, HOXA6, SLC18A3, LIM2, NCLN, OGFOD2, RPL31, FOXRED2, KCNC2, TTTY15, LMO1, MYOD1, SOX2,
LDB3, KRT8, PRORP, LHFPL2, NDUFA13, LTA, APBA1, VDR, AOC4P, LOC100129648, SDC1, HYAL3, SERGEF, WBP1L, IKBKB, OR52A1, SLC7A5, A4GALT, ST3GAL2, NOS1, WDR25, ARFRP1, ALG8, TNK1, TOP3A,
MAP4K2, ZFHX2, MRPS18C, CELA3B, ABCC8, KLHL1, SPATA2, TBX4, C3orf36, PCDHB1, AVPR1A, ERCC8, SRRM2, MIR600HG, UCN, SLC66A1, NVL, PLEKHA5, OR3A1, CRYGA, LZTR1, PFN1, PRRG3, FBXO28, PRX,
ZBTB22, BARX2, ZCWPW1, OTOF, NDUFA9, BAZ2A, SPTLC1, INPP5B, SEMA6B, APOL5, NPPA, ZER1, RND3, ADAM20, ADCYAP1R1, PHLDA1, PHF11, IGF2-AS, KCNS1, PGPEP1, PPIL6, ST3GAL1, ARVCF, DTX3, TNR,
YBX2, KRT38, CPLX2, CENPM, RPAIN, CEACAM3, DUS1L, EFCAB14, WNT10B, NPEPL1, DCAF8, PDIA2, PCDHGA3, PPARD, ATAT1, DUX1, RAB3GAP2, CPA1, SLC17A4, ERICH1, BRAF, IFNA21, PIK3R2, SEMA4F, TIMP3,
HSPB6, FOXP3, KRT85, NEUROD6, MRPS18A, LDHC, BNC2, GJA8, KCNA2, KCNQ4, CYTH3, CCDC28B, SLC39A2, SH3GLB2, CASD1, MLN, RAB26, SCAMP5, LARP1, KCNJ14, DAB1, CEACAM4, OAZ3, THRA, MARK4,
ABO, NUMA1, DND1, KCNH4, SLC35G2, GAS1, RPS6KA6, GEMIN7, TIMP1, LOC254896, ADM, MTHFR, MADCAM1, TWF1, RUNX2, KHDC4, H1-3, SCAND2P, PPP3CB, EIF2AK2, TP53TG5, KYAT1, KIR2DL2, EFR3B, PSMD2,
RAPGEF3, CHST8, TPPP3, MSH3, TRPV5, MYOG, CAMKV, SNPH, TSNAXIP1, EXOC7, PPFIA2, OR2S2, ZBTB32, NPTX2, NPRL3, SIRT2, LOC100128640, ESYT1, CAPN2, IBA57, SNRNP35, BNIP1, DNAJC22, CHRNE, TPSD1

Gene list: LPAR6 knockdown 96h HCC515
